Streptococcus pneumoniae D39_human_pharyngeal epithelial cells_GDS3041_microbe:15
Homo sapiens, Enrichr library Microbe Perturbations from GEO

Study: GDS3041
Set type: genes differentially expressed after infection
Resource: http://www.ncbi.nlm.nih.gov/geo/

Up-regulated or higher (222):
ABLIM1, ACTG1, ACTR2, ADH1C, ADM, AGR2, AKR1C3, ALDH1A1, ALDH1A3, ALDH3A1, ANP32B, ANXA1, ANXA7, ARHGDIB, ARL6IP5, ATP5F1B, ATP5MK, ATP5PB, ATXN10, B2M, BEX3, CALM2, CASP1, CCN1, CCN2,
CCNB1IP1, CD24, CDC37, CDC42EP3, CDK1, CEBPZ, CFAP20, CFB, CFL1, CHCHD1, CLDN1, CLDN11, CNBP, COL5A2, COMMD9, CORO1C, COX6C, COX8A, CPNE3, CREG1, CRIM1, CSTF3, CTSV, CWC15, DAD1,
DCAF6, DDX21, DHCR24, DKK1, DPF2, DUT, DYNLT1, EEF1A1, EEF1A1P9, EEF1G, EFEMP1, EIF2S1, EIF3E, EIF4A1, EIF5A, EMC4, ERP27, FAU, FOLR1, FTH1, FTH1P5, GABRP, GAPDH, GCLC, GDI2,
GLOD4, GLUD1, GLUL, GPRC5A, H1-0, H2AC19, H2AC6, H2BC12L, H2BC5, H3P6, H4C3, HLA-A, HLA-DRA, HLA-F, HMGN3, HNRNPA1P10, HNRNPA3, HNRNPC, HNRNPH1, ID1, ID3, IER3, IGFBP3, KRT13, KRT18,
KRT19, KRT4, KRT8, LBH, LCN2, LGALS3, LOC100507328, MACROH2A2, MALL, MAT2A, MFSD1, MICOS13, MORF4L1, MRFAP1, MRPL21, MRPL36, MT-CO2, MT-ND2, MT-ND3, MT-ND4, NDRG2, NDUFAB1, NDUFB5, OAZ1, PARK7,
PDCD10, PDGFD, PIGR, PIGY, PITPNA-AS1, PLAAT4, PLAC8, PPP1CA, PPP1CC, PPP4C, PRDX6, PRRG4, PRTFDC1, PSMA6, PSMB6, PSMB9, PSMC3, PTGES3, PTPRO, PTPRZ1, PTTG1IP, RAB13, RACK1, RARS1, RND3,
RPL11, RPL13AP6, RPL15, RPL17, RPL23, RPL23A, RPL24, RPL28, RPL30, RPL31, RPL32, RPL34, RPL35, RPL37A, RPL39, RPL41, RPL7, RPL8, RPL9, RPLP0P6, RPLP1, RPS12, RPS14, RPS14P3, RPS18,
RPS19, RPS2, RPS20, RPS21, RPS29, RPS3, RPS3A, RPS4X, RPS5, RPS7, S100A10, S100A16, SCAND1, SEC11A, SETP4, SINHCAF, SKIC8, SKP2, SLC25A3, SLC71A3P, SLPI, SNRNP40, SNRPB, SPATA24, SPCS2P4,
SRP9, SRSF5, SRSF6, TGFBR2, TIMM8B, TIMMDC1, TKT, TMCO1, TMEM123, TMSB4X, TMX2, TP53, TPT1, TRIM16, TRIM44, TSPAN13, TUFT1, UBC, UGT1A10, WNT5A, WWTR1, YWHAZ

Down-regulated or lower (378):
ACTL6A, ACTN1, ACTN4, ADIPOR2, ADORA2B, AHSA1, AKR1B1, ALDOA, ALG8, AMIGO2, ANAPC15, ANP32E, ANXA2P2, ANXA5, ANXA8, APEX1, APOBEC3B, ARMCX6, ARPC1B, ARPC3, ATAD2, ATIC, ATP1B3, ATP5F1C, ATP5F1E,
ATP5MC3, ATP5MF, ATP5MJ, ATP6V1A, ATP6V1E1, BAG3, BASP1, BTBD1, BUB1B, BUD31, C1QBP, CAP1, CAPNS1, CAPZA1, CAV1, CBX3, CCL20, CCT3, CCT5, CCT8, CD44, CDC25B, CDCA5, CDH3, CEBPB,
CHMP5, CHORDC1, CHTF8, CIAO2A, CIB1, CKS1B, CLIC1, CLSTN1, CMPK2, CNIH1, COTL1, COXFA4L3, CS, CST6, CTSA, CTSH, CXCL1, CYC1, CYFIP1, CYP24A1, DBI, DCTPP1, DDR1, DGCR6, DHRS9,
DLGAP5, DLST, DNAJA1, DNAJA3, DNAJB1, DPM1, DSTN, DUS1L, EEF1B2, EEF2, EIF2A, EIF2S2, EIF3CL, EIF3M, EIF4A3, ELOB, ELOC, EMC2, ERO1A, ESRP1, ETFA, FADS1, FAT1, FDFT1, FDPS,
FGFBP1, FHL2, FLNA, FRMD6, FTL, FXYD5, G6PD, GARS1, GIPC1, GJB2, GJB6, GLA, GNB2, GPI, GPX1, GPX4, GSS, GSTP1, HCAR3, HDGF, HIGD2A, HINT1, HK1, HLA-C, HLA-G,
HMGB1, HMGN1, HS6ST2, HSP90AA1, HSP90B1, HSPA1A, HSPA1B, HSPA5, HSPA8, HSPB1, HSPE1, HSPH1, IARS1, IDH3G, IFI16, IFI27, IFIT3, IFITM1, IFITM2, IFRD1, IFRD2, IGFBP6, IGFBP7, IL7R, IRAK1,
ISCU, ISG15, ITGA2, ITGA6, ITGAV, ITGB6, JAG2, KHDRBS1, KPNA2, KRT17, KRT5, KRT6A, KTN1, LAMB3, LAMC1, LAMC2, LAMTOR5, LAP3, LASP1, LDHA, LGALS1, LGALS3BP, LOC100505584, LOC728825, LPCAT1,
LRRC47, LUZP6, MAF1, MAL2, MANBAL, MANF, MAPK1IP1L, MCM7, MEA1, MELK, MET, MICU2, MIF, MIR1244-3, MITD1, MMP1, MMP13, MMP7, MORF4, MRPL18, MRPL37, MRPS30, MRPS34, MSMO1, MT-CO1,
MT-CO3, MT1E, MT1H, MT2A, MTCH2, MX1, MYBL2, MYD88, MYL12B, MYO1B, NAA50, NAT10, NCOA4, NDRG1, NDUFA1, NDUFA9, NDUFB4, NDUFB9, NDUFS5, NDUFS6, NELFE, NHP2, NIBAN1, NME1-NME2, NOMO2,
NOP10, NPTN, NRM, NUCLEOLIN, OASL, OAT, OCIAD2, OPHN1, ORC6, ORMDL2, P4HB, PA2G4, PAICS, PARP4, PCBP1, PDHX, PDLIM1, PEA15, PFKP, PFN1, PFN2, PGAM1, PGK1, PGRMC1, PHB2,
PKD1P1, PKM, PLAT, PLAU, PLOD3, PLP2, PLS3, PLSCR3, PMEPA1, PNP, POLB, POLR2E, POLR2L, PPA1, PPM1B, PRC1, PRPF8, PRSS23, PSMA1, PSMA2, PSMB3, PSMD1, PSMD10, PSMD2, PSME1,
PSME2, PTGS2, PTMA, PTMAP5, PUF60, QSER1, RAB1B, RAB25, RBBP7, RBP1, RBX1, RNASEK, RNF167, ROMO1, RPL26, RPL36, RPL36A, RPL7A, RPL7L1, RPLP0, RPN2, RPS13, RPS26, RPS27, RPS8,
RPS9, RRM1, RTN4, S100A11, S100A2, SACK1D, SCD, SCHIP1, SDCBP, SEC31B, SEMA4B, SERPINH1, SET, SF3B2, SFN, SHMT2, SLBP, SLC1A5, SLC25A5, SLC25A6, SLC39A4, SLC3A2, SLC7A11, SLC7A5, SMIM30,
SNAI2, SNRPC, SNRPD2, SNRPF, SNRPG, SOD1, SPPL2A, SPTSSA, STARD4, STARD7, STAU1, SUMO4, TAGLN2, TARS1, TCEAL4, TCEAL9, TFRC, TGFBI, TK1, TMA7, TMED7, TMEM14B, TMEM14C, TMEM258, TMSB10,
TOMM7, TPI1, TPX2, TRAPPC1, TRIM28, TSPO, TUBA1B, TUBA4A, TUBB, TUBB2A, TUBB3, TUBB4B, TUBB6, TUBG1, TXNDC12, UBE2A, UBE2V1, UFD1, UQCRQ, WARS1, XPO1, XPOT, YBX1, YWHAB, YWHAQ,
ZDHHC20, ZFAS1, ZNG1A
